Gene list: IL2
Species: Homo sapiens
Database: Harmonizome dataset LINCS L1000 CMAP CRISPR Knockout Consensus Signatures
Description: interleukin 2. The protein encoded by this gene is a secreted cytokine that is important for the proliferation of T and B lymphocytes. The receptor of this cytokine is a heterotrimeric protein complex whose gamma chain is also shared by interleukin 4 (IL4) and interleukin 7 (IL7). The expression of this gene in mature thymocytes is monoallelic, which represents an unusual regulatory mode for controlling the precise expression of a single gene. The targeted disruption of a similar gene in mice leads to ulcerative colitis-like disease, which suggests an essential role of this gene in the immune response to antigenic stimuli. [provided by RefSeq, Jul 2008] (NCBI Entrez Gene Database, 3558)
Link: https://ncbi.nlm.nih.gov/gene/3558
Set type: gene perturbation
Association: gene-gene associations by differential expression of gene A following perturbation of gene B
Measurement: gene expression by L1000 assay

Increased expression (250):
RPS4Y1, AKAP8, WDR7, MAP7, DNAJA3, HOPX, NRGN, CA2, ARG1, CLU, VCAM1, CXCL14, EIF1AY, GZMB, RNF167, NPY, IQGAP2, SAMSN1, POLE2, SERPINI1, RPA3, PLK1, RGS5, DNASE1L3, DCK,
CST7, EPHB2, LANCL1, PDE2A, FAM162A, CLEC2B, GGH, RNASE1, ATP8A1, RAPGEF5, GZMA, CLC, KDM5D, TMSB15A, ACAT2, GALNT1, S100A12, FGFR3, IDI1, TXNL4A, TMEM14A, OLFM1, CXCL9, CPVL, EAPP,
PFKL, ANOS1, FGL2, ADAMDEC1, NKG7, PODXL, MSMO1, HMGCS2, ERG, NUDT9, CD69, C1QA, SRGN, IFITM3, NSF, PSMD10, IL2RB, TXNL1, S100A9, RHOB, TARP, CRYM, PPP1R16B, SLC27A2, SPOCK2,
PRG2, KCNE4, ARPP21, DMTF1, MMP9, COMMD10, S100P, FOXF1, ECI2, GADD45G, CHN2, INSIG1, PCSK6, MCM6, CCNA2, GZMK, CPE, LYPLA1, ETNPPL, RGS1, FASN, RAPSN, C7, ENPP2, IDH2,
EAF2, NDUFS4, LDB2, RIDA, SMPDL3A, ITGAE, LRBA, DCXR, CMC2, FCGR3B, GZMH, MBL2, NDUFAB1, DDN, PTK2, WIPF1, CCNB2, DSG1, TMEM106C, MECOM, CLDND1, GUCY1B1, CTSC, FCER1A, RLIG1,
GSTO1, EGLN3, TRAPPC2L, RPRD1A, PCLAF, ENC1, TPM4, ASNSD1, MGST2, PPA2, UQCRC1, CXCL12, COXFA4L2, ADH1C, KIFAP3, PKIA, APLP1, MOCS2, HADHA, GPR171, ARPP19, DEFA4, TMEM38B, COMMD8, SPARCL1,
CCL19, ENG, SELENOW, HLA-DPA1, GYG1, VBP1, MRPL13, SRP9, CDKN3, SLAMF7, CDK1, TNNT1, CLEC4A, COPS4, ASCL1, GUCY1A1, TRAPPC10, SELENOP, PHACTR2, LORICRIN, RAP1GDS1, BCL11A, SPTSSA, PIP4K2A, SKP1,
GBP1, SUB1, SLC25A11, CSF2RB, RPS5, THY1, CACNA1A, SUMO3, QPRT, CAPZA2, CD8A, BIRC5, EREG, ABHD10, LIMA1, PLP1, SCG5, KLRB1, PPP2R3C, CRADD, BZW1, IFITM2, SH3YL1, SIVA1, ACKR3,
RAB33A, LTF, PTGS2, KCNJ15, LXN, SNX7, ZG16, C1QB, NDRG1, ITGAL, GPR65, COX7B, BCAT2, LST1, HPF1, LMAN1, CWH43, TSPAN13, PIGN, OTULINL, BDH2, ADCY7, CLCA1, PPP2R2B, SMCO4,
PRKACB, BNIP3L, FAM30A, DEFB4A, TECR, TXNDC9, RNASEH2A, SEC24A, MCM2, VPS26C, HSPA13, CEACAM8, AIF1, SCD, POLB, CXCR3, SKIC8, CLIC2, FAM107A, CST3, GABARAPL2, CD34, CRYL1, TCF21, SMAD4

Decreased expression (249):
RRAGA, XIC, MMP7, APOD, TXLNA, BHLHE41, MAGEA3, SPON2, CXCL5, PCDH9, OSR2, KRT19, GABRP, SYNM, KRT15, ANXA1, PRAME, ASS1, IKBKE, MAGEA12, NLRP2, EMP1, CFD, RRS1, TSPYL5,
IRS2, MDK, AMIGO2, CYP1B1, KCNJ16, JAG1, MX1, DSP, SSBP2, LEF1, IGFBP6, DHRS2, PERP, TFPI2, IFI6, TFAP2C, MYBL1, CRYBG1, IER5, AREG, YBX3, POSTN, KANK1, VTCN1, LOXL1,
ALOX5, DKK1, PDLIM4, TENT5A, NOTCH2NLA, SRPX, RND3, G0S2, OAT, SERPINA3, SCGB2A2, RNASET2, C3, EIF5A, RRAGD, TMX4, SLC12A2, TMEM158, ROBO1, VCL, RIPK4, MME, GAS1, TNFSF10, SCD5,
CAV1, SSX1, DDR2, ARHGEF40, COL15A1, TES, FGFR1, PNMA8A, CAV2, OPHN1, H2BC12, COL6A1, TRIM29, ENAH, TGFA, ADIPOQ, EIF6, RAB11FIP1, SFRP1, IFI16, CARMIL1, LGALS13, KRT7, PABPC4, ZMAT3,
LAMA4, GNAS, IGFBP1, FADS3, MAGEA4, CASP10, TWIST1, MGP, FOXF2, IRS1, GPRC5A, CTNNB1, QPCT, MXRA5, PSG5, SERPINF1, GREB1, LY6E, CRISPLD2, OXTR, CXCL8, GPNMB, FHL1, ASNS, ELOVL2,
UCHL1, RIN2, TUBB2B, PLIN2, TRIM38, NID2, MAGEA1, LOC283683, S100A10, RTCA, F3, APBA2, IFIT3, SSPN, PPARG, TIMM22, SERPINA5, IGF2R, CKAP4, NIBAN1, LAMB3, RANBP6, EYA2, ALDH1A3, BMP7,
DCT, ZSCAN18, GUSBP3, STS, NINL, NOTCH2, DUSP5, GLDC, THBS4, PRPF4, LBH, EPN2, TMEM43, RAP2B, DGKA, AQP3, NLGN1, TUFT1, BTF3P11, LAMA2, BTG2, KLK11, SORBS2, SRPX2, CLGN,
CES3, RHBDF1, CHAC1, TNFRSF10B, CITED1, JAK1, PLAAT3, HSPA1A, ARG2, GDF15, SPATA20, CEMIP, SMARCA2, FBLN2, ELF3, COL6A2, DKFZP586I1420, USP3, KRT5, TRAF3IP2, AEBP1, FDX1, IGFBP5, H2BC5, COLGALT2,
FNDC3B, PUM3, MLXIP, CD1E, ARHGAP29, ADAM9, MID1, SEMA5A, NFIB, PEG10, STC1, HMOX1, CTSK, LHFPL6, DNM1L, SCPEP1, GSDME, PXDC1, MAGEB2, BMP4, UXS1, SCGB1D2, ATF3, HIP1R, ARHGEF18,
CCN2, ISG20, PRKCA, INSR, RNF128, STX4, CEBPB, TRIM16, RBMS1, TPD52L1, PLXNB2, PITX3, EIF5B, LRP4, PTN, CCNG2, DENND4C, SOHLH2, PLXNA1, NEAT1, NBPF10, KRT8, SGK1, FJX1
